AB-50-OH27_0.1uM
Homo sapiens, Harmonizome dataset NIBR DRUG-seq U2OS MoA Box Gene Expression Profiles

Dose=0.1uM, methyl 2-[(1R,2S,4S,7E,10R,12R,13R,14E,16R)-2,12-dihydroxy-4-[(2S,3R,4E,6E,8E)-3-methoxy-4,8-dimethyl-9-(2-methyl-1,3-oxazol-4-yl)nona-4,6,8-trien-2-yl]-1,13-dimethyl-6-oxo-5,17-dioxabicyclo[14.1.0]heptadeca-7,14-dien-10-yl]acetate, tubulin antagonist targeting TUBB (Novartis, 101408705)

Link: https://pubchem.ncbi.nlm.nih.gov/compound/101408705
Set type: drug perturbation
Association: gene-drug perturbation associations by differential expression of gene following drug perturbation
Measurement: gene expression by RNA-seq

Increased expression (3):
APRT, MCM4, NF2
